Set: Genes Up-Regulated In R6/1 Treated With PLX3397 Vs Vehicle Treated WT Mice GSE136158
Species: Mus musculus
Database: Enrichr library HDSigDB Mouse 2021
Study: GSE136158
Set type: gene signatures collected for Huntington's disease research
Resource: https://www.hdinhd.org/

Genes (381):
Abat Abcb7 Acbd5 Acer3 Acvr2a Adamts6 Adarb2 Ago3 Alcam Aldh5a1 Alk Ankrd26 Ankrd34b Ap1s2 Arfgef3 Arhgap12 Arhgap6 Arid4a Atad2b Avp Baz2b Bche Bclaf1 Bdp1 Bmpr2
Brinp3 Cacna2d2 Cacnb4 Caprin2 Carf Ccar1 Ccdc50 Ccdc82 Cd2ap Cd46 Cdc50a Cdh7 Cdh8 Cep126 Cep135 Cep162 Cep350 Cert1 Cfap46 Chat Chic1 Chm Chml Chordc1 Chpt1
Chrna2 Clcn5 Cnot6l Cntln Cntnap2 Col25a1 Cplane1 Crebrf Csmd3 Cstf2 Cul4b Cwf19l2 Cxxc4 Cyp2s1 Dcc Dchs2 Dcp2 Ddx3y Ddx60 Dennd1b Dgkb Dmxl1 Dnajb4 Dnm3 Dock10
Dock11 Dok6 Dpy19l4 Drd3 Dsc3 Dsel Dstyk Dzank1 Dzip3 Ecel1 Edil3 Eea1 Elac1 Elapor2 Enah Epha5 Epm2aip1 Erbb4 Erbin Ercc6l2 Erich3 Etnppl Fam199x Far1 Fbxo30
Fcho2 Fgd4 Fign Fndc3a Fndc3b Frem3 Fsd1l Fstl5 Fubp1 Gabrb1 Gabrb2 Gabrg1 Gabrg3 Gad1 Gad2 Galnt13 Galr1 Gbx1 Gbx2 Ghr Glra1 Glra2 Gpr149 Gpr50 Gprin2
Grb10 Gria4 Grik2 Grm1 Grm5 Guf1 Hcrtr2 Hdhd2 Hhip Hltf Hmgcll1 Hook3 Hs6st2 Hspa13 Inpp4b Inpp5f Insyn2a Insyn2b Ireb2 Isl1 Isoc1 Itgb8 Kcna3 Kcnt2 Kctd8
Kif26b Kif5b Klhl28 Klhl32 Klhl4 Lancl3 Larp4 Lcorl Lhfpl3 Lhx6 Lhx8 Lmbrd2 Lpp Lrch2 Lrif1 Lrrtm2 Malt1 Manea Map3k2 Mblac2 Mbnl1 Mbnl2 Mcf2 Mdga2 Med12l
Med13 Mga Mgat4c Mid2 Mipol1 Mllt3 Mmut Mtm1 Myo9a Mysm1 N4bp2 Naaladl2 Nalcn Nanp Nav1 Ncoa7 Ndst4 Nebl Necab1 Nexmif Ngfr Nhs Nkain3 Nktr Nol8
Nop58 Nova1 Nrxn1 Nrxn3 Ntrk1 Ntrk3 Nynrin Odf2l Olfm3 Oprm1 Osbpl8 Oxt P2ry1 Pak3 Pbrm1 Pbx3 Pcdh11x Pcdh15 Pcdh17 Pcdhb19 Pcgf5 Pde1c Pde3a Pds5b Peg10
Peg3 Pgap1 Pggt1b Piezo2 Pik3c2a Plcxd3 Pnisr Pnpt1 Ppip5k2 Ppp2r3a Ppp4r3a Ppp4r3b Prex2 Prpf39 Prpf40a Prpf4b Prrg1 Ptger3 Ptgfr Ptpn4 Pwwp3b Qser1 Rab27b Rab30 Rab39b
Rab3c Ranbp2 Rasa1 Rbm26 Rbms3 Rc3h1 Rcan3 Rev3l Rgs17 Rhobtb3 Rnf152 Rnf17 Rnf217 Rnpc3 Robo1 Rps6ka6 Rsbn1 Rsf1 Rtl9 Rttn Samd3 Samd5 Scai Scaper Scn3a
Sema3c Sema3d Sema6a Senp7 Six3 Slc10a4 Slc18a3 Slc25a13 Slc25a36 Slc32a1 Slc35a3 Slc4a4 Slc5a7 Slc7a11 Smarca1 Smarca5 Smim17 Socs4 Socs6 Sos1 Spata1 Spock3 Spopl St18 St8sia4
St8sia6 Stag2 Steap2 Stx17 Stxbp6 Suco Sv2c Swt1 Syt10 Sytl5 Tacr1 Tacr3 Taok1 Tasor Tasor2 Tbc1d32 Tcf12 Tenm1 Tenm2 Thsd7a Tia1 Tial1 Tmed5 Tmem106b Tmem196
Tmem255a Tmem47 Tmf1 Tmtc3 Tmx3 Top2b Trh Triqk Trpc5 Trpc7 Trpm7 Ttbk2 Tut4 U2surp Uba6 Ube3a Ubn2 Ubxn2a Ufl1 Unc13c Unc5d Unc80 Uprt Usp29 Usp34
Usp53 Usp9x Uty Uvssa Vcpip1 Vma21 Vstm2a Vwc2l Washc4 Wnk3 Wwp1 Xkr4 Yes1 Ythdc1 Zbtb11 Zc3h6 Zdhhc20 Zdhhc21 Zfc3h1 Zfhx3 Zfhx4 Zfp62 Zfp92 Zfx Zfyve16
Zic1 Zic4 Zmat1 Zmym6 Zranb2 Zscan26
